Gene list: CPC003 VCAP 24H-diflorasone diacetate-10.0
Species: Homo sapiens
Database: Enrichr library LINCS L1000 Chem Pert
Set type: genes differentially expressed after treatment with a drug or compound
Resource: https://clue.io/

Up-regulated or higher (136):
- ASB4 (ankyrin repeat and SOCS box containing 4)
- CLTB (clathrin light chain B)
- NPRL3 (NPR3 like, GATOR1 complex subunit)
- FBXO24 (F-box protein 24)
- ARHGEF10 (Rho guanine nucleotide exchange factor 10)
- CAPN10 (calpain 10)
- RNF167 (ring finger protein 167)
- MACO1 (macoilin 1)
- AQP7 (aquaporin 7)
- MYO1F (myosin IF)
- TCTN1 (tectonic family member 1)
- CYP2C9 (cytochrome P450 family 2 subfamily C member 9)
- HLA-DRA (major histocompatibility complex, class II, DR alpha)
- INF2 (inverted formin 2)
- ALG12 (ALG12 alpha-1,6-mannosyltransferase)
- NRXN2 (neurexin 2)
- LGALS8 (galectin 8)
- CEP76 (centrosomal protein 76)
- PPP6R1 (protein phosphatase 6 regulatory subunit 1)
- HR44
- STK38 (serine/threonine kinase 38)
- MVB12B (multivesicular body subunit 12B)
- DUSP11 (dual specificity phosphatase 11)
- ITGB1BP1 (integrin subunit beta 1 binding protein 1)
- ARID4B (AT-rich interaction domain 4B)
- ALOX5AP (arachidonate 5-lipoxygenase activating protein)
- COPZ1 (coat protein complex I subunit zeta 1)
- DNAI2 (dynein axonemal intermediate chain 2)
- MAP7D1 (MAP7 domain containing 1)
- KDM4A (lysine demethylase 4A)
- ANK1 (ankyrin 1)
- HAVCR1 (hepatitis A virus cellular receptor 1)
- MSX1 (msh homeobox 1)
- KCNK5 (potassium two pore domain channel subfamily K member 5)
- IER3 (immediate early response 3)
- PRKCH (protein kinase C eta)
- CRBN (cereblon)
- ADAM17 (ADAM metallopeptidase domain 17)
- DNMT1 (DNA methyltransferase 1)
- VAMP1 (vesicle associated membrane protein 1)
- ADSL (adenylosuccinate lyase)
- CCND2 (cyclin D2)
- GUF1 (GTP binding elongation factor GUF1)
- FGFR3 (fibroblast growth factor receptor 3)
- PLEK (pleckstrin)
- ARHGAP19 (Rho GTPase activating protein 19)
- NR4A1 (nuclear receptor subfamily 4 group A member 1)
- COMMD8 (COMM domain containing 8)
- RFC5 (replication factor C subunit 5)
- PPP2R5B (protein phosphatase 2 regulatory subunit B'beta)
- PTPRC (protein tyrosine phosphatase receptor type C)
- TMEM230 (transmembrane protein 230)
- KAZN (kazrin, periplakin interacting protein)
- CAD (carbamoyl-phosphate synthetase 2, aspartate transcarbamylase, and dihydroorotase)
- ASPN (asporin)
- WSB1 (WD repeat and SOCS box containing 1)
- ADAT1 (adenosine deaminase tRNA specific 1)
- UGDH (UDP-glucose 6-dehydrogenase)
- GNB1 (G protein subunit beta 1)
- GJB3 (gap junction protein beta 3)
- CAST (calpastatin)
- LGR4 (leucine rich repeat containing G protein-coupled receptor 4)
- DTNA (dystrobrevin alpha)
- PIGH (phosphatidylinositol glycan anchor biosynthesis class H)
- CHD4 (chromodomain helicase DNA binding protein 4)
- ADGRG1 (adhesion G protein-coupled receptor G1)
- SFRP1 (secreted frizzled related protein 1)
- ADRA1A (adrenoceptor alpha 1A)
- PPP2R5D (protein phosphatase 2 regulatory subunit B'delta)
- PSMD10 (proteasome 26S subunit, non-ATPase 10)
- HSPG2 (heparan sulfate proteoglycan 2)
- ABCC5 (ATP binding cassette subfamily C member 5)
- NCK1 (NCK adaptor protein 1)
- INPP5B (inositol polyphosphate-5-phosphatase B)
- CLBA1 (clathrin binding box of aftiphilin containing 1)
- ALDH1L1 (aldehyde dehydrogenase 1 family member L1)
- APMAP (adipocyte plasma membrane associated protein)
- NUP214 (nucleoporin 214)
- NOX1 (NADPH oxidase 1)
- TAPBPL (TAP binding protein like)
- GNAT1 (G protein subunit alpha transducin 1)
- LAP3 (leucine aminopeptidase 3)
- TNFRSF11B (TNF receptor superfamily member 11b)
- KLHL9 (kelch like family member 9)
- PPP2R5C (protein phosphatase 2 regulatory subunit B'gamma)
- ATN1 (atrophin 1)
- ZNHIT2 (zinc finger HIT-type containing 2)
- GCLC (glutamate-cysteine ligase catalytic subunit)
- CRB1 (crumbs cell polarity complex component 1)
- TPI1 (triosephosphate isomerase 1)
- C6orf62 (chromosome 6 open reading frame 62)
- CD93 (CD93 molecule)
- CEP85 (centrosomal protein 85)
- CTDSP2 (CTD small phosphatase 2)
- CDC42EP4 (CDC42 effector protein 4)
- NUDT9 (nudix hydrolase 9)
- ASMTL (acetylserotonin O-methyltransferase like)
- WWC2 (WW and C2 domain containing 2)
- IPO9 (importin 9)
- KCNS3 (potassium voltage-gated channel modifier subfamily S member 3)
- ZNF512B (zinc finger protein 512B)
- ZNF783 (zinc finger protein 783)
- IGF1R (insulin like growth factor 1 receptor)
- RELB (RELB proto-oncogene, NF-kB subunit)
- TGFB2 (transforming growth factor beta 2)
- ALPK1 (alpha kinase 1)
- NPAS2 (neuronal PAS domain protein 2)
- SERPINA6 (serpin family A member 6)
- ACSBG1 (acyl-CoA synthetase bubblegum family member 1)
- GTPBP8 (GTP binding protein 8)
- CD4 (CD4 molecule)
- KCNJ5 (potassium inwardly rectifying channel subfamily J member 5)
- EPHX2 (epoxide hydrolase 2)
- KLF9 (KLF transcription factor 9)
- IFT74 (intraflagellar transport 74)
- FRMPD4 (FERM and PDZ domain containing 4)
- KCNJ12 (potassium inwardly rectifying channel subfamily J member 12)
- SYT11 (synaptotagmin 11)
- EPS8 (EGFR pathway substrate 8, signaling adaptor)
- COL4A3 (collagen type IV alpha 3 chain)
- MMP2 (matrix metallopeptidase 2)
- PAIP1 (poly(A) binding protein interacting protein 1)
- ATP2A3 (ATPase sarcoplasmic/endoplasmic reticulum Ca2+ transporting 3)
- ACAA2 (acetyl-CoA acyltransferase 2)
- IL16 (interleukin 16)
- MYCBP (MYC binding protein)
- ESR1 (estrogen receptor 1)
- ABI2 (abl interactor 2)
- MTF2 (metal response element binding transcription factor 2)
- NR3C1 (nuclear receptor subfamily 3 group C member 1)
- COX7A2 (cytochrome c oxidase subunit 7A2)
- TRPM3 (transient receptor potential cation channel subfamily M member 3)
- MTERF4 (mitochondrial transcription termination factor 4)
- PRKX (protein kinase cAMP-dependent X-linked catalytic subunit)
- MAMLD1 (mastermind like domain containing 1)
- FSHR (follicle stimulating hormone receptor)

Down-regulated or lower (63):
- ABCC3 (ATP binding cassette subfamily C member 3)
- ABCC6 (ATP binding cassette subfamily C member 6)
- ABCF3 (ATP binding cassette subfamily F member 3)
- ADAR (adenosine deaminase RNA specific)
- AKR1C1 (aldo-keto reductase family 1 member C1)
- ALDH6A1 (aldehyde dehydrogenase 6 family member A1)
- ALDH9A1 (aldehyde dehydrogenase 9 family member A1)
- ALDOA (aldolase, fructose-bisphosphate A)
- ANGEL1 (angel homolog 1)
- ANXA11 (annexin A11)
- B4GALT7 (beta-1,4-galactosyltransferase 7)
- BABAM2 (BRISC and BRCA1 A complex member 2)
- BCAT1 (branched chain amino acid transaminase 1)
- BMAL1 (basic helix-loop-helix ARNT like 1)
- BUB1 (BUB1 mitotic checkpoint serine/threonine kinase)
- C10orf95 (chromosome 10 open reading frame 95)
- C14orf93 (chromosome 14 open reading frame 93)
- CA12 (carbonic anhydrase 12)
- CCL18 (C-C motif chemokine ligand 18)
- CLDN14 (claudin 14)
- CLEC1B (C-type lectin domain family 1 member B)
- CLXN (calaxin)
- CNTLN (centlein)
- CPSF1 (cleavage and polyadenylation specific factor 1)
- CSHL1 (chorionic somatomammotropin hormone like 1)
- CSTF1 (cleavage stimulation factor subunit 1)
- CXCR3 (C-X-C motif chemokine receptor 3)
- CYP2A6 (cytochrome P450 family 2 subfamily A member 6)
- DAXX (death domain associated protein)
- DHRS12 (dehydrogenase/reductase 12)
- DHRS2 (dehydrogenase/reductase 2)
- DICER1 (dicer 1, ribonuclease III)
- DNAAF2 (dynein axonemal assembly factor 2)
- DNAJC4 (DnaJ heat shock protein family (Hsp40) member C4)
- DTX2P1-UPK3BP1-PMS2P11 (DTX2P1-UPK3BP1-PMS2P11 readthrough, transcribed pseudogene)
- ELAVL4 (ELAV like RNA binding protein 4)
- ESS2 (ess-2 spliceosome associated protein)
- EVA1B (eva-1 homolog B)
- FOXG1 (forkhead box G1)
- FUT9 (fucosyltransferase 9)
- G6PC2 (glucose-6-phosphatase catalytic subunit 2)
- GGA1 (golgi associated, gamma adaptin ear containing, ARF binding protein 1)
- GMNN (geminin DNA replication inhibitor)
- GYG2 (glycogenin 2)
- H4C4 (H4 clustered histone 4)
- HFE (homeostatic iron regulator)
- IFI44L (interferon induced protein 44 like)
- IGFBP1 (insulin like growth factor binding protein 1)
- IGFBP2 (insulin like growth factor binding protein 2)
- LINC00574 (long independently transcribed non-coding RNA 574)
- NOSIP (nitric oxide synthase interacting protein)
- NTRK2 (neurotrophic receptor tyrosine kinase 2)
- PLEKHJ1 (pleckstrin homology domain containing J1)
- PUM2 (pumilio RNA binding family member 2)
- RAE1 (ribonucleic acid export 1)
- RBPJ (recombination signal binding protein for immunoglobulin kappa J region)
- RNH1 (ribonuclease/angiogenin inhibitor 1)
- SLC35F6 (solute carrier family 35 member F6)
- SMC3 (structural maintenance of chromosomes 3)
- SPP1 (secreted phosphoprotein 1)
- TLE1 (TLE family member 1, transcriptional corepressor)
- TRAM2 (translocation associated membrane protein 2)
- VCAN (versican)
